Organism: Homo sapiens
Source: Harmonizome dataset CMAP Signatures of Differentially Expressed Genes for Small Molecules
Set type: small molecule perturbation
Association: gene-small molecule associations by differential expression of gene following small molecule perturbation
Measurement: gene expression by microarray

Increased expression (100):
- ABCD4 (ATP binding cassette subfamily D member 4)
- ADA2 (adenosine deaminase 2)
- ADAM20 (ADAM metallopeptidase domain 20)
- ADAMTS9 (ADAM metallopeptidase with thrombospondin type 1 motif 9)
- ADAMTSL4 (ADAMTS like 4)
- APOM (apolipoprotein M)
- ARRB1 (arrestin beta 1)
- ATP6V0A2 (ATPase H+ transporting V0 subunit a2)
- AXIN1 (axin 1)
- BCL2 (BCL2 apoptosis regulator)
- CACNG1 (calcium voltage-gated channel auxiliary subunit gamma 1)
- CASP8 (caspase 8)
- CATSPERZ (catsper channel auxiliary subunit zeta)
- CCSER2 (coiled-coil serine rich protein 2)
- CFLAR (CASP8 and FADD like apoptosis regulator)
- CNTN5 (contactin 5)
- CNTNAP1 (contactin associated protein 1)
- CRYL1 (crystallin lambda 1)
- CTNNBL1 (catenin beta like 1)
- DLC1 (DLC1 Rho GTPase activating protein)
- DNAAF11 (dynein axonemal assembly factor 11)
- DNAJA4 (DnaJ heat shock protein family (Hsp40) member A4)
- DNASE2 (deoxyribonuclease 2, lysosomal)
- DOK5 (docking protein 5)
- ENTPD4 (ectonucleoside triphosphate diphosphohydrolase 4)
- ERP44 (endoplasmic reticulum protein 44)
- EXT1 (exostosin glycosyltransferase 1)
- FAM3A (FAM3 metabolism regulating signaling molecule A)
- FBP1 (fructose-bisphosphatase 1)
- FEZ1 (fasciculation and elongation protein zeta 1)
- FGL1 (fibrinogen like 1)
- FLJ42627 (uncharacterized LOC645644)
- FLVCR2 (FLVCR choline and putative heme transporter 2)
- GAL3ST4 (galactose-3-O-sulfotransferase 4)
- GGA1 (golgi associated, gamma adaptin ear containing, ARF binding protein 1)
- H2AC16 (H2A clustered histone 16)
- HCFC1R1 (host cell factor C1 regulator 1)
- HNF4A (hepatocyte nuclear factor 4 alpha)
- HSF1 (heat shock transcription factor 1)
- ICAM2 (intercellular adhesion molecule 2)
- KCTD13 (potassium channel tetramerization domain containing 13)
- KIF1B (kinesin family member 1B)
- LIMD2 (LIM domain containing 2)
- LMF2 (lipase maturation factor 2)
- LRRN3 (leucine rich repeat neuronal 3)
- LY6E (lymphocyte antigen 6 family member E)
- MAP4 (microtubule associated protein 4)
- MECP2 (methyl-CpG binding protein 2)
- MINDY1 (MINDY lysine 48 deubiquitinase 1)
- MIR9-1HG (MIR9-1 host gene)
- MLLT10 (MLLT10 histone lysine methyltransferase DOT1L cofactor)
- MOCS3 (molybdenum cofactor synthesis 3)
- MRTFA (myocardin related transcription factor A)
- MYO1C (myosin IC)
- MYOF (myoferlin)
- NDRG2 (NDRG family member 2)
- NELL2 (neural EGFL like 2)
- NPR2 (natriuretic peptide receptor 2)
- NR3C1 (nuclear receptor subfamily 3 group C member 1)
- NUMA1 (nuclear mitotic apparatus protein 1)
- OXCT2 (3-oxoacid CoA-transferase 2)
- PBX2 (PBX homeobox 2)
- PDK4 (pyruvate dehydrogenase kinase 4)
- PDLIM5 (PDZ and LIM domain 5)
- PI4K2A (phosphatidylinositol 4-kinase type 2 alpha)
- PLIN2 (perilipin 2)
- POFUT1 (protein O-fucosyltransferase 1)
- PPIE (peptidylprolyl isomerase E)
- PTH2R (parathyroid hormone 2 receptor)
- REST (RE1 silencing transcription factor)
- RUNX1 (RUNX family transcription factor 1)
- RUSF1 (RUS family member 1)
- SCGB2A2 (secretoglobin family 2A member 2)
- SDHB (succinate dehydrogenase complex iron sulfur subunit B)
- SEC14L5 (SEC14 like lipid binding 5)
- SIGLEC6 (sialic acid binding Ig like lectin 6)
- SLIT1 (slit guidance ligand 1)
- SSBP1 (single stranded DNA binding protein 1)
- SSH3 (slingshot protein phosphatase 3)
- ST14 (ST14 transmembrane serine protease matriptase)
- STAB1 (stabilin 1)
- STC2 (stanniocalcin 2)
- SULT4A1 (sulfotransferase family 4A member 1)
- TCF4 (transcription factor 4)
- THBS3 (thrombospondin 3)
- THY1 (Thy-1 cell surface antigen)
- TMOD1 (tropomodulin 1)
- TNFAIP6 (TNF alpha induced protein 6)
- TRPV1 (transient receptor potential cation channel subfamily V member 1)
- TSHB (thyroid stimulating hormone subunit beta)
- USB1 (U6 snRNA biogenesis phosphodiesterase 1)
- USP6NL (USP6 N-terminal like)
- VAMP2 (vesicle associated membrane protein 2)
- VNN1 (vanin 1)
- VWA5A (von Willebrand factor A domain containing 5A)
- XRCC6 (X-ray repair cross complementing 6)
- ZBTB39 (zinc finger and BTB domain containing 39)
- ZNF500 (zinc finger protein 500)
- ZNF695 (zinc finger protein 695)
- ZNF93 (zinc finger protein 93)

Decreased expression (98):
- ACAD10 (acyl-CoA dehydrogenase family member 10)
- AGPAT3 (1-acylglycerol-3-phosphate O-acyltransferase 3)
- ASH1L (ASH1 like histone lysine methyltransferase)
- ASPSCR1 (ASPSCR1 tether for SLC2A4, UBX domain containing)
- ASTE1 (asteroid structure-specific endonuclease 1)
- ATG2B (autophagy related 2B)
- AVPI1 (arginine vasopressin induced 1)
- BACE1 (beta-secretase 1)
- BBS10 (Bardet-Biedl syndrome 10)
- BIK (BCL2 interacting killer)
- BMP15 (bone morphogenetic protein 15)
- C1GALT1 (core 1 synthase, glycoprotein-N-acetylgalactosamine 3-beta-galactosyltransferase 1)
- CBY1 (chibby 1, beta catenin antagonist)
- CENPB (centromere protein B)
- CEP97 (centrosomal protein 97)
- CIAO3 (cytosolic iron-sulfur assembly component 3)
- CIRSR (corepressor of RBPJ and splicing regulator)
- CISH (cytokine inducible SH2 containing protein)
- CLEC7A (C-type lectin domain containing 7A)
- CWC25 (CWC25 spliceosome associated protein)
- DBF4B (DBF4B-CDC7 kinase regulatory subunit)
- DGCR11 (DiGeorge syndrome critical region gene 11)
- DOLPP1 (dolichyldiphosphatase 1)
- DTX4 (deltex E3 ubiquitin ligase 4)
- DYSF (dysferlin)
- EOGT (EGF domain specific O-linked N-acetylglucosamine transferase)
- EPHX1 (epoxide hydrolase 1)
- ERCC6L (ERCC excision repair 6 like DNA helicase)
- ERMAP (erythroblast membrane associated protein (Scianna blood group))
- F3 (coagulation factor III, tissue factor)
- FILIP1L (filamin A interacting protein 1 like)
- GNL3LP1 (G protein nucleolar 3 like pseudogene 1)
- GPATCH2 (G-patch domain containing 2)
- GPR22 (G protein-coupled receptor 22)
- H1-4 (H1.4 linker histone, cluster member)
- H2AC14 (H2A clustered histone 14)
- IRF9 (interferon regulatory factor 9)
- ITGB7 (integrin subunit beta 7)
- KCNMB3 (potassium calcium-activated channel subfamily M regulatory beta subunit 3)
- KCTD20 (potassium channel tetramerization domain containing 20)
- KIF3B (kinesin family member 3B)
- LOC729164
- LRCH3 (leucine rich repeats and calponin homology domain containing 3)
- MANSC1 (MANSC domain containing 1)
- MAP4K3 (mitogen-activated protein kinase kinase kinase kinase 3)
- MBD5 (methyl-CpG binding domain protein 5)
- MCTP1 (multiple C2 and transmembrane domain containing 1)
- MED15 (mediator complex subunit 15)
- METTL2B (methyltransferase 2B, tRNA N3-cytidine)
- MICB (MHC class I polypeptide-related sequence B)
- MLPH (melanophilin)
- MPZ (myelin protein zero)
- MTMR11 (myotubularin related protein 11)
- NAG18
- NCS1 (neuronal calcium sensor 1)
- NPM3 (nucleophosmin/nucleoplasmin 3)
- NT5M (5',3'-nucleotidase, mitochondrial)
- OCEL1 (occludin/ELL domain containing 1)
- PAQR4 (progestin and adipoQ receptor family member 4)
- PDE6C (phosphodiesterase 6C)
- PDPR (pyruvate dehydrogenase phosphatase regulatory subunit)
- PIK3C2B (phosphatidylinositol-4-phosphate 3-kinase catalytic subunit type 2 beta)
- PKD1L1-AS1 (PKD1L1 antisense RNA 1)
- PLAG1 (PLAG1 zinc finger)
- PPDPF (pancreatic progenitor cell differentiation and proliferation factor)
- QPCT (glutaminyl-peptide cyclotransferase)
- RAB33B (RAB33B, member RAS oncogene family)
- RCAN3 (regulator of calcineurin 3)
- RNF121 (ring finger protein 121)
- RNF126P1 (ring finger protein 126 pseudogene 1)
- RNF2 (ring finger protein 2)
- SETD1A (SET domain containing 1A, histone lysine methyltransferase)
- SHARPIN (SHANK associated RH domain interactor)
- SLC67A1 (solute carrier family 67 member 1)
- SNIP1 (Smad nuclear interacting protein 1)
- SOHLH2 (spermatogenesis and oogenesis specific basic helix-loop-helix 2)
- SPATA7 (spermatogenesis associated 7)
- ST3GAL5 (ST3 beta-galactoside alpha-2,3-sialyltransferase 5)
- SYNJ2BP (synaptojanin 2 binding protein)
- THEM6 (thioesterase superfamily member 6)
- TKFC (triokinase and FMN cyclase)
- TLR4 (toll like receptor 4)
- TMEM134 (transmembrane protein 134)
- TMEM212 (transmembrane protein 212)
- TPK1 (thiamin pyrophosphokinase 1)
- TRAPPC14 (trafficking protein particle complex subunit 14)
- TRNAU1AP (tRNA selenocysteine 1 associated protein 1)
- TSPAN13 (tetraspanin 13)
- TUBA3C (tubulin alpha 3c)
- VPS8 (VPS8 subunit of CORVET complex)
- WDR91 (WD repeat domain 91)
- XAB2 (XPA binding protein 2)
- XRCC1 (X-ray repair cross complementing 1)
- ZNF324 (zinc finger protein 324)
- ZNF329 (zinc finger protein 329)
- ZNF426 (zinc finger protein 426)
- ZNF629 (zinc finger protein 629)
- ZSCAN16 (zinc finger and SCAN domain containing 16)

Set: lomefloxacin-2348
